# Genes Up-Regulated In Selisistat Treated STHdhQ111 Vs Control GSE129143

Organism: Mus musculus
Source: Enrichr library HDSigDB Mouse 2021
Set type: gene signatures collected for Huntington's disease research
Resource: https://www.hdinhd.org/

Genes (26):
- Sertad1 (SERTA domain containing 1)
- Rpph1 (ribonuclease P RNA component H1)
- Rny1 (RNA, Y1 small cytoplasmic, Ro-associated)
- H2bc18 (H2B clustered histone 18)
- Polr2l (polymerase (RNA) II (DNA directed) polypeptide L)
- Tmem259 (transmembrane protein 259)
- Rmrp (RNA component of mitochondrial RNAase P)
- Ddrgk1 (DDRGK domain containing 1)
- Upf3a (UPF3 regulator of nonsense transcripts homolog A (yeast))
- Bax (BCL2-associated X protein)
- Zfyve27 (zinc finger, FYVE domain containing 27)
- Rn7sk (RNA, 7SK, nuclear)
- Malat1 (metastasis associated lung adenocarcinoma transcript 1 (non-coding RNA))
- Zcrb1 (zinc finger CCHC-type and RNA binding motif 1)
- Ccdc9 (coiled-coil domain containing 9)
- Lars2 (leucyl-tRNA synthetase, mitochondrial)
- Psen2 (presenilin 2)
- Ring1 (ring finger protein 1)
- H3c13 (H3 clustered histone 13)
- Snrnp70 (small nuclear ribonucleoprotein 70 (U1))
- H4c14 (H4 clustered histone 14)
- Mief2 (mitochondrial elongation factor 2)
- Ndufb7 (NADH:ubiquinone oxidoreductase subunit B7)
- H4c2 (H4 clustered histone 2)
- Paf1 (Paf1, RNA polymerase II complex component)
- Epop (elongin BC and polycomb repressive complex 2 associated protein)

Study: GSE129143
